Btk KO mouse GSE53946 sample 2833
Mus musculus, Enrichr library Gene Perturbations from GEO

Study: GSE53946
Set type: genes differentially expressed after knockdown, knockout, mutation or overexpression of the named gene
Resource: http://www.ncbi.nlm.nih.gov/geo/

Up-regulated or higher (384):
Adgrg1, Adgrg3, Adnp, Ahcy, Aimp1, AK010878, Akap12, Alas2, Alox5ap, Anapc2, Anapc5, Ankrd13a, Anp32b, Anp32e, Ap3s1, Arhgap11a, Arl2bp, Arl6ip1, Arl6ip4, Arln, Asf1a, Asf1b, Asns, Atf1, Atp1b3,
Atp5f1d, Atp6v0c, Atp6v0d1, AU020206, B3gnt2, Bag1, Banf1, Bex1, Bex3, Bfsp2, Birc5, Blmh, Blnk, Bst1, Bub1b, Bud31, C3, Cat, Ccna2, Ccnb1, Ccnb2, Ccnd3, Ccne1, Cct7, Cd177,
Cdc20, Cdc25b, Cdca5, Cdca8, Cdipt, Cdk1, Cdk4, Cdt1, Cenpn, Cerk, Chchd10, Chi3l1, Chil3, Chil4, Cks2, Cldn13, Clic1, Cmas, Cmtm7, Cnih1, Cnn3, Cops8, Coq7, Coro7, Cox4i1,
Cox6b1, Cox7a2, Cox7a2l, Crip1, Csf1r, Csrnp1, Cst3, Ctdsp2, Ctps1, Ctsd, Ctse, Ctsg, Cyc1, D17H6S56E-5, Dcaf13, Dck, Ddb1, Dennd5a, Dnajb1, Dnajc9, Dnmt1, Dntt, Dpy30, Dstn, Dusp1,
Dynll2, Ear12, Ech1, Eef2k, Eif2b2, Eif3c, Eif3g, Eif3k, Eif4a3, Elof1, Emb, Emc3, Eno1b, Erg, Erh, Ermap, Etfb, Ezh2, F13a1, Fabp5, Fam98b, Fbxl12, Fbxo5, Fcer1g, Fcna,
Fdx1, Flot1, Fpr2, Ftl1, Fus, Fxn, Gabarap, Gar1, Gata1, Glrx5, Glul, Gm2710, GM3601, Gm6788, Gm8203, Gmfg, Gnb2, Gpam, Gps1, Gpx4, Gstp1, Gstt2, Gtf2b, Gtse1, H1f0,
H2ac23, H2ax, H2az2, H4c3, Hacd1, Hax1, Hebp1, Herpud1, Hirip3, Hmbs, Hmga1b, Hmgb1, Hmgb3, Hmgn5, Hnrnpa0, Hnrnpa3, Hp, Hpf1, Hprt1, Hsdl1, Dap, Idh2, Ier2, Ifi27, Ifitm2,
Ifitm3, Ifitm6, Igfbp4, Igll1, Il7r, Impdh1, Incenp, Inka1, Irf1, Itgb2, Itm2c, Kbtbd2, Kcnn4, Mpp1, Klf1, Klhl6, Kpna2, Krtcap2, Lamp1, Lbr, Lgals1, Lgals3, Lgals9, Lig1, LOC100504949,
Lrrc47, Lrwd1, Lsm3, Lxn, Macroh2a1, Mad2l1, Maf1, MARC2, Marcksl1, Mcm2, Mcm5, Mcm6, Mcm7, Mettl9, Mgst2, Mki67, Mgat1, Mogs, Mpo, Mrps17, Msl3, Myb, Nap1l1, Nap1l4, Natd1,
Naxe, Ncaph, Ndufa13, Ndufa8, Ndufb11, Ndufb3, Ndufb7, Ndufc1, Ndufs3, Ndufs6, Ndufs7, Ndufs8, Ndufv2, Ndufv3, Neil1, Ear2, Nrros, Nsfl1c, Nt5dc2, Nup37, Nup62, Oat, Oser1, Pafah1b3, Park7,
Pbk, Pde2a, Pfdn6, Pgd, Pgls, Pglyrp1, Pkig, Pkm, Plin2, Plk1, Pnp, Pnp2, Prc1, Prdx3, Prep, Prg2, Prim1, Prmt1, Prpf19, Prpsap1, Prtn3, Psat1, Psmb2, Psmb5, Psmb6,
Psmb7, Psmc3, Psmd8, Ptgr1, Ptp4a3, Pttg1, Pygl, Rab5a, Rab5if, Rac1, Rag1, Ranbp1, Rbmxl1, Rfwd3, Rhd, Rmnd5b, Rnf26, Rp9, Rpa1, Rpia, Rpl36a, Rrm2, Rtn3, Rtraf, S1pr4,
Scap, Scn4b, Sdhb, Sdhd, Sec23b, Selenoh, Selenop, Selplg, Sf3a3, Sf3b5, Sgk1, Shcbp1, Slc16a1, Slc30a5, Slc43a3, Slc66a3, Slc71a2, Smarca4, Smdt1, Snf8, Snhg8, Snrpb, Snu13, Acat2, Srp9,
Srsf4, Ssna1, Ssrp1, Stag2, Stfa2l1, Stmn1, Sumo2, Syce2, Tceal9, Tdg, Tfdp1, Tfg, Tgtp1, Tifa, Timm13, Timm17b, Timm23, Timm8a1, Tk1, Tmcc2, Tmem165, Tmem176b, Tmem223, Tmem98, Tmprss3,
Tmub2, Tmx1, Top2a, Tpi1, Tprg1l, Trem3, Trim28, Trir, Tsc22d1, Tspan13, Tspo, Tuba4a, Tubb5, U2af1, Uba2, Ubac1, Ubald2, Ube2c, Ubxn1, Ucp2, Uhrf1, Uqcc5, Uqcrfs1, Urod, Usp39,
Vamp8, Vdac1, Vpreb1a, Vpreb1b, Vpreb3, Zfp384, Zfp422, Zkscan17, Zmpste24

Down-regulated or lower (216):
Actb Actg1 Actr3 Adgre5 AF067061 Asnsd1 Atp5mc3 B2m Bank1 BC094435 Bcl2a1d Blk Btg1 Btk Btla Camp Capg Cd19 Cd2 Cd22 Cd38 Cd52 Cd72 Cd74 Cd79a
Cd79b Cd83 Chsy1 Cnn2 Coro1a Cotl1 Ctsh Ctss Ctsz Cr2 Dok3 Dtx1 Ebi3 Eef1a1 Eef1b2 Eef1g Egr1 Egr3 Ephx1 Ero1a Fau Fcer2a Fcmr Fcrla Fcrl1 Filip1l
Fos Fth1 Gimap4 Gimap8 Gm10268 Gm10269 Gm10335 Gm11847 Gm12191 Gm12508 Gm3579 Gm4076 Gm5526 Gm5805 Gm8225 Gng10 Grn H2-Aa H2-Ab1 H2-DMa H2-DMb2 H2-Eb1 H2-Oa H2-Ob H3f5
Hbb-b1 Hck Hpse Hvcn1 Ifi30 Ighg3 Ighm Igkv6-23 Igkv8-30 Iglc2 Iglc3 Iglv1 Il4i1b Jchain Junb LOC100044627 LOC100048552 LOC100503055 LOC433053 LOC630855 LOC664787 Lsp1 Ltb Ly86 Lyn
Lyz1 Lyz2 Man1a Map4k1 Mcl1 Ms4a1 Napsa Nfkbid Ngp Niban3 Nme2 Myc Npm1 Cnp Nr4a1 Oaz1 Odc1 Pabpc1 Pik3r4 Plac8 Plek Pold4 Ppia Ptpn6 Ptprc
Rab30 Rack1 Rasd1 Rasgrp3 Rftn1 Rgs1 Rhoq Rilpl2 Rnf145 Rpl10 Rpl10a Rpl12 Rpl13 Rpl13a Rpl14 Rpl14-ps1 Rpl17 Rpl17-ps10 Rpl18 Rpl19 Rpl21 Rpl22 Rpl22l1 Rpl23 Rpl23a
Rpl26 Rpl27a Rpl28 Rpl3 Rpl31-ps12 Rpl34 Rpl35 Rpl35a Rpl37rt Rpl38 Rpl39-ps1 Rpl4 Rpl6 Rpl7 Rpl7a Rpl8 Rplp0 Rplp1 Rplp2 Rps10 Rps11 Rps13 Rps14 Rps15 Rps16-ps2
Rps17 Rps18 Rps18-ps6 Rps19 Rps2 Rps23 Rps24 Rps25 Rps26 Rps27a Rps27rt Rps28 Rps29 Rps3a1 Rps4x Rps5 Rps6-ps4 Rps7 Rps8 Rpsa S100a8 Scd1 Serp1 Shisa5 Siglecg
Snn Snrpe Snx2 Spib Stx7 Sub1 Swap70 Tmem123 Tmsb4x Tnfrsf13b Lcp1 Tpt1 Tuba1b Txndc5 Zfp36l1
